# CRCGN017_MCF10A.WT.HP_24H:O12

Organism: Homo sapiens
Source: Harmonizome dataset Carcinogenome Chemical Perturbation Carcinogenicity Signatures
Set type: small molecule perturbation
Association: gene-small molecule perturbation associations by differential expression of gene following small molecule perturbation
Measurement: gene expression by L1000 assay

5-methylchrysene 10.88 um perturbation at 24 h in MCF10A.WT.HP (Carcinogenome)

Increased expression (1000):
PPP1R13B, PTGS2, ADAT1, COMP, EPHB2, WIF1, RLN2, TXNL4B, WDR7, ACVRL1, IGFBP3, COL11A1, KRABD4, SCRN1, CNPY3, LIN7B, POLD4, NANOS3, MMP23B, AIRIM, PDE9A, GRB10, DDN, RSPH6A, PMS2,
SLCO3A1, SNAP25, ZFPM2, COL1A2, IRAK4, RRH, CNMD, RTN2, SIRT3, SLC16A8, PKIA, BEST2, RNF170, SCN3B, GLI2, ST6GALNAC5, RBPJL, TBC1D31, EFR3B, UBR7, PLA2G12A, THBS3, PAX1, RAB36, NUDT9,
GUCY1B1, ZNF154, ARC, RGSL1, OPRK1, ARR3, RNASE12, SLC6A5, KCNC4, GRM2, CNPY3-GNMT, RNASE6, PROP1, TCP10L, CAMKV, DDX60, ADCYAP1R1, NFKBIE, LY6H, SYN1, HTR1A, TGFB3, HAP1, EPHA4, SLC66A3,
MAP3K10, SPAG16, ICAM5, TMEM80, CHST5, G6PC2, CAPN9, CHST1, FXYD7, TAF5L, MMP2, KATNIP, GALR3, GABRG2, TRAPPC11, EGF, LYRM9, OR12D2, NEK11, PHYHIP, KIAA1614, IGFBP5, NTNG2, ZNF34, UNC13A,
OPN1MW3, OR51E2, THRB, SLC24A4, CNNM4, OR10H1, GRM6, CA7, CFAP69, EEF1AKMT3, CDC50B, MYL9, AP3B2, DNAJB14, RAPGEF3, C5, RTP4, WNT10B, DAGLA, PDE6B, PECR, ZNF74, DCAF4, H2BC21, HAT1,
ZNF280B, PCDHB1, DHX58, GRIN2A, HPCA, SLC35A1, TNMD, OR1F1, RCBTB2, KIR2DL4, ABHD18, ZW10, SHPK, OR52A1, PODNL1, GDPD3, CDC42BPA, ST3GAL1, CEP15, CACNB4, NTF3, ZNF250, KRT83, KLHL1, MADCAM1,
KCNJ4, CCKAR, ADGRF5, TIMP2, MPP2, ZNF26, ZNF235, LOC102725023, FKBPL, CCR8, GRAPL, APOBR, DFFB, QTRT2, KRT38, SYNPO2, PARM1, COL9A1, HERC3, PHAF1, PDYN, PPP1R14D, CCDC30, CCDC87, CUL7,
IQSEC2, TEP1, TRHR, FGF23, CCDC177, FRMD1, NECAB2, ADAM23, FGF22, SAYSD1, RFPL3, HTR1B, RNF5, ZNF85, ZNF652, MAPK10, GRM3, CALCR, ACADSB, KIF26B, CLBA1, STXBP3, TRIM45, GPR21, TPSG1,
EMC10, CDH11, GNRH2, CRLF2, FLCN, GRM4, PTPRT, ST3GAL2, ZNF500, NHLH1, KCNA1, KIR3DL3, GHR, GFER, ALPK1, ARPP21, NPIPA6, LDOC1, FGD2, NOX1, ADAM11, DNAH2, GABRD, RGS17, CA5B,
KCNMB3, LMAN1L, ACAN, CNTN2, UGDH, CACNG3, HTR1E, MAPKAPK5, RLN1, KCNAB1, SLC6A7, CCDC40, GABRA4, OSBPL2, ITFG1, DNAAF3, HOXA3, FANCF, ARHGEF15, RLBP1, GALNT8, CEACAM5, TBX2, CILP, CROT,
KIR2DS4, ARHGAP33, KLHL12, FCGR2B, ANKH, ABCC10, CCL1, ARHGAP8, CAMK1G, HHIPL2, PCDHGA10, ATG10, SEPTIN5, RASL11B, SBDS, NOVA2, TRIM68, SCN2A, ZNF550, HINFP, CA8, CNTRL, OR10H3, BTNL2, SNTB2,
PLAAT4, IKZF4, SULF1, IFT22, OR3A3, ODAD2, OR7C2, NHERF4, MAGI2, CDH8, SPON2, MYBPH, GPR63, MRNIP, NEU3, POU6F1, BGN, NR3C2, ZIM3, DNAL4, GRM5, PGBD5, RHBDF1, GLI1, KCNF1,
ZNF696, ZSCAN32, HEYL, SSTR4, NRGN, TMEM265, PPFIA2, GRIN2B, EPN2, TRIM21, FBXO3, ACKR2, DGKB, RAMP2, ODR4, BACE1, RNF2, TAS2R3, VAPB, MEF2C, COL11A2, LINC02210-CRHR1, ATP1B2, SDC2, DUSP21,
PDGFRL, SCN3A, FILIP1L, MOB3B, DTX3, GPR50, GNAT2, ACTL6B, ZNF350, CDX4, PDE1B, RDH8, KLK2, ZNF623, CACNG2, KCNIP2, CRYBB3, KCNA5, TAF11, PIGL, TIMM50, KCNAB3, SEMA4F, SERPINI2, SETD6,
B3GNT3, NEUROD2, GATAD1, INHBB, MPPED1, CPED1, SPAM1, ENTPD5, IFI44, ADAMTS2, CAMK2A, SLC5A7, HSPA1L, NXPH3, VWA7, PRMT8, NPAP1, KCNQ3, GABRR2, NPRL2, HELLS, GHSR, ACTL8, TUB, ZMAT4,
ABCG4, CA5A, GHRH, CACNA1F, CASP10, PARP11, ADAMTS13, CHRM4, SSPN, LYPD1, ZNF276, CD300C, NMBR, PLEKHA6, EFCC1, DKK3, KANSL3, SLC12A5, ZNF573, MYBL1, KERA, PAX8, PSME3IP1, ACSM3, SARM1,
ATPAF2, PTGIR, TERT, NCDN, CPLX3, H2AP, ZNF548, CADM1, WNT7B, STXBP5L, ATP8B1, DRD2, DPEP1, COL8A2, PDE7B, PHKG2, DOCK4, GRAMD1C, TRIM52, PTPRN2, PTPRN, STUM, PIK3R5, ART3, ZNF764,
YIPF4, AMT, ZNF223, AMELY, ZNF701, COG7, SYNGR4, SEMA7A, ADM2, DGCR2, CYP26B1, DPYSL3, PRLR, ZBTB44, FOXH1, OCM2, ADAM30, RAPGEF5, NT5M, ZSCAN16, STARD5, OR5I1, ZNF354A, POLH, PITX3,
SHC3, RFPL2, TRMT1L, PCDH8, ENTREP2, IL36A, GATA3, BMP4, WRNIP1, GPR6, TRMT2B, FBXO41, RCVRN, QPCTL, HUS1, HUNK, MEA1, CNNM1, LSM14B, CHST4, GRK3, MX1, GIMAP6, HPCAL4, RGPD1,
HOXD1, YPEL1, BMP8A, CPNE6, PAPSS2, BCAS2, ZNF669, THY1, LRIG2, CADM3, TBX5, PPP2R5E, TESK2, HRH2, GATA1, TYW2, KIF3A, KCNB1, CACNA1D, ARMCX2, NIPSNAP3B, NR0B1, FARP2, OR10J1, PLAAT2,
RAB15, SYP, CHKB, SSTR1, COL6A1, MMP27, BEAN1, INO80D, CRABP1, FICD, TBX6, NCR3, TEX13B, TAOK1, TBX4, FEV, CSRNP2, MILR1, TRPM8, CSRNP3, TNFSF18, LEFTY1, CHRNG, BBS9, KNTC1,
SMNDC1, CHRND, CHRM5, SLC28A3, ZNF79, NDUFA6, TAB1, IFITM1, CPE, IFT56, TAF2, PCDH1, FBXO31, DIPK2B, MSANTD2, CHRNB2, CSAD, XPNPEP3, NME6, TG, GPR75, COQ8B, CRYGA, CERT1, TOPBP1,
ANKRA2, SLC6A1, E4F1, ADAP2, ARSA, PAFAH2, CDK5R2, FMOD, TRIM66, KPLCE, TTC17, HNRNPC, KCTD13, LOC124900193, ARPIN-AP3S2, CYP17A1, PTGDR2, SLC4A3, HHLA1, CACNA1H, ESS2, CEBPD, TMEM8B, CSPG5, DRD1,
AOC2, TAS2R4, STEEP1, ALMS1, APOL5, SLC39A2, VTCN1, PXMP4, ICAM1, RNF125, ADORA1, OR1D2, KIR3DL2, TENT4A, EMP2, PACC1, MAP9, IL13RA1, KCNG1, RECK, STMN3, TPO, OVOL3, AIPL1, CMKLR1,
TAAR5, AGO1, SEC14L5, HOXC4, NYX, MMUT, DNAH17, SLC25A14, ACVR1, MS4A12, CRYM, FGF6, CYRIA, KLHL3, NGRN, PEX11A, PRKAR2B, SLC34A2, LY6G6C, BCL9, CATSPER2, SAMD4B, S100A5, NPFFR1, KRTAP5-2,
HIGD1B, ZFR2, SLC24A3, TMPRSS2, MEPE, IFNW1, NEUROD4, TMSB4Y, MTSS2, FNDC8, TRMT13, PCDHGA1, SYN3, CALY, MYOM2, TULP2, LOC107985101, DLGAP2, TDRKH, PHF20L1, CHRNE, LTK, FRAS1, FAABTP, NUDT11,
PMFBP1, ZNF124, GPR183, KCNJ9, HOXA4, ITGB3, VPS41, PRR15L, TSPAN7, ARHGAP6, KCNA4, CDX2, NID2, ADGRB2, MXRA5, OR2H1, PTK7, ZNF8, CNKSR2, FOXI1, TRPV5, FGF16, MEAF6, TASL, H2AZ2,
SPTBN2, KRT23, RAD51AP1, NDOR1, EXD3, MAPK11, ENTHD1, OSGIN1, ERCC4, RYR3, P2RY4, IL1RAPL2, HGFAC, HSD17B6, GPATCH2L, KHDRBS2, TAAR2, CRMP1, FFAR3, NUP42, HOXA2, ACTL6A, ZNF451, BTBD8, ZG16,
COL6A2, COL14A1, PDE4A, RALGPS2, GPRIN1, IFNA10, THSD4, TEK, CHRNB3, BICRAL, HOXC5, H2AJ, COL1A1, SLC35E2B, ARSF, MOG, GNB3, ADAMTSL4, PRIM1, ZIC4, KCNA10, PRKCG, ZNF562, SCNN1D, PVRIG,
GUSB, NAXE, VIPR1, GEMIN7, ZNF345, TOM1L2, SLC30A4, RIPPLY3, IFNA6, DOC2A, HERC6, HTR3B, GREB1, GRAP2, FCGR2A, ANKMY2, SLC25A17, PCLO, NXPE4, KRT32, OPRL1, LIPT1, DFFA, ZBTB22, ATF7IP2,
TBL1Y, MAST3, WNT8B, STEAP1, ALPK3, NANOS1, TCEAL9, TRIM46, PRRG3, TMLHE, SLC5A2, CBFA2T3, AGRP, CYP2C19, SMUG1, PRELP, WNT3, STAB2, KLK1, NELL1, HTR6, ZNF611, MAGEL2, CCDC134, PRLH,
CD207, DGKI, ZBTB3, B4GALNT1, ATP6V1B1, CBY1, ADAM20, PDZD7, WNT2B, VENTX, SCN2B, RGCC, CLN8, ATP6V1G2, HOXC13, LYZL6, ZNHIT6, GABBR2, CLDN3, METTL18, CELA2B, CLDN11, KCNIP1, SLC18A1, ANGPTL2,
ARID3A, RGS16, PREX2, CCNA1, ZNF260, ARHGEF9, PLSCR1, NCAM1, EFNA5, DAPP1, NOTCH4, CRYBA4, IL25, ZCWPW1, USP18, UPK1A, POM121, ZNF273, AP3S2, RAB43, COL19A1, FZD10, CST8, SIGLEC6, GABRA1,
GOLGA6B, BTN2A1, KRTAP5-3, IAPP, GDAP2, CPZ, SCIN, FAM234B, BDKRB1, COLQ, ALG12, B3GALT4, CLCN1, ZNF710, SLC1A6, NEU2, SYT1, ESM1, IL6, DMBT1, N4BP1, HYAL4, EDN1, MKS1, SNAI1,
FSCN3, PPIL2, SOX2, EFCAB6, COL3A1, CLDN4, A4GALT, VSX1, CTRB2, TSHZ2, PRKACG, RPS6KA6, AMBN, DIP2A, BRME1, KCND3, PRDM11, DOK5, ZIM2, HAUS2, PRSS23, AIRE, ZNF143, PLXDC1, EREG,
EPS8L1, ZC2HC1A, HCN4, IL10RB, COL5A2, OPN1SW, CACNB1, ZNF75D, MMRN2, FUT1, ZNF506, GP9, IL33R, KCNJ5, GLB1L2, EDAR, ZNF514, APOF, CASP8AP2, SMIM41, GCGR, CBFA2T2, CETN1, PEX7, MS4A5,
FRS3, LIFR, OR2F1, HSPA6, SNCB, CHRNA1, KLK15, CHST10, MYOC, AGAP2, MOK, TULP3, SLC22A13, CERK, GDF10, SCAI, H2BC6, PLEKHA8, TAS2R8, PRAMEF10, CHN1, COLEC10, RAPGEFL1, GRM7, RIT2,
NKX2-1, MAPK12, OBP2B, BSN, SAP25, PPM1B, MTERF4, ADGRG1, NANOS2, H2AC7, SLITRK3, SCN8A, CCR9, IFT57, KLKB1, N4BP3, EVPL, TDP2, NPPA, GPR37L1, AGAP1, MOGAT3, AMHR2, TLR5, TREM2,
CD247, SPIN2A, RNF216, PNLIPRP1, GABRB2, FBXL18, GPR65, PPFIA3, REG1B, JRKL, H2BC12, CLEC5A, CRIPTO3, TNFRSF6B, XYLT1, GLRA2, SIDT1, AKAP5, P2RX6, PTCD2, SLC25A22, SYT5, PAX4, CCR6, KRT37,
PTBP2, CRYBB2, MYO3A, RIC3, THUMPD2, CRELD2, NKX6-1, CEP192, DGKG, NPY5R, TRAIP, KCNK2, NRL, MMP10, PPP1R3D, BFSP2, SLC4A8, RND1, ZBTB39, PRKCE, CACNA2D2, CTSO, MAPK7, ALAS1, SLC8A2

Decreased expression (397):
KRT14, PFN1, AKT1, MRPS2, UBE3C, VDAC1, FASTKD5, VIM, GFUS, PUF60, SEC61A1, CDKN1B, HMG20B, MT2A, RPS6KA1, ETFB, MSN, OXA1L, CCT5, FPGS, HSPB1, ARFIP2, DDIT4, NFKBIA, CSK,
PLK1, UQCR10, TXLNA, MRPL12, AMDHD2, YME1L1, EIF4G1, LOC112694756, PLOD3, ANXA2, SDHB, PYGL, HSPD1, PRMT5, STUB1, MRPS16, TGFBR2, CANT1, CCT3, CCT7, CDK4, UBE2M, ATP6V0B, TUBA4A, ILK,
TFDP1, PAFAH1B3, TUFM, MVP, ADGRE5, TKT, VCP, PCBD1, CARMIL1, ANO10, AFG3L2, NT5DC2, VAT1, EXOSC4, PEBP1, CD81, GYS1, MALT1, UBE2S, KIF2C, STK25, EVL, SHOC2, SH3D19, ATOX1,
NPLOC4, PPP1R14B, INTS3, JTB, BASP1, WDR1, NISCH, ABCF3, TRIM28, ATP13A1, COG4, GDI2, ODAM, PABPC1, HSD17B10, ATP6V0C, ATP5F1A, PPP2R1A, RPL36, ECD, C1QBP, CARS2, GNAI2, EIF4EBP1, DDB1,
COX6B1, MAP4K4, CAPNS1, CDPF1, GPS1, NUDC, BAD, PRMT1, SEC16A, RTRAF, POLR1A, STXBP2, PSMB7, CDCA4, PSMD3, RPL8, SYNGR2, MGAT4B, FLNA, POTEF, YTHDF2, GADD45GIP1, ECHS1, TAC4, USF2,
UQCRFS1, AATF, ITGB6, TWF2, XPNPEP1, TSPAN14, XPO7, ELAVL1, NME2, SEMA4D, LASP1, RBBP4, NDUFA1, LAGE3, PGAM4, NIPSNAP1, MLEC, TIMM13, CCNI, POMP, PARP4, SSR2, MT1X, PSMD2, VPS26A,
CARM1, SUPV3L1, FAM50A, ATP5F1B, CDK2, ARL6IP4, PFKP, MED24, SLC25A46, RUVBL2, CDC123, MYDGF, MTPAP, COMMD3-BMI1, MICALL1, IARS1, POGK, CLTC, SRSF9, TMSB10, FSTL3, EIF3B, ACTG1, RPL18A, DYNC1H1,
RBM42, WAC, KDM1A, EDF1, BST2, ALDH18A1, STX10, MZT2B, PTBP1, TBCB, ANP32B, PIK3R1, EMC6, PA2G4, ARPC5L, TNFRSF10B, ASF1B, PHB1, FTL, TUBB4B, TM9SF2, POLR2I, CCT4, P4HB, PDCD5,
NAA10, CDC20, CRTAP, MRPL4, GMDS, BACE2, JPT1, LRPAP1, PSME2, G3BP1, MAP2K2, USP14, RFX7, RPL36AL, TMX1, TSPAN3, RHOA, KDELR1, APEH, EIF3I, NNT, CAP1, SLC25A3, TRPC4AP, SNX17,
TUBB6, PSMD8, MRPS7, CLTA, SORBS3, LRRC59, FHL2, NOLC1, YBX1, LTF, LRP10, SPAG7, NHERF1, UQCRC1, HNRNPM, MZT2A, BMS1, MKNK2, LGALS3BP, ARL6IP5, PRDX1, HGS, ATP5F1C, SF3B1, TP53,
UBC, SRMS, PLCB3, RPS15, MOGAT1, SLC41A3, DAZAP1, CREG1, TACC3, B4GAT1, ARPC4-TTLL3, HADHA, AKR1A1, PTER, CDC25B, PABPC3, UBE2A, PMPCA, BLCAP, PNKP, CLCA2, PMF1-BGLAP, COX5A, ERH, MAN2B1,
TCN1, ACTN1, CTDSP1, SRSF2, RUVBL1, CNOT7, KBTBD11, IFRD2, XPO6, SRRM1, ATP5F1D, AP2M1, SEC24C, RLIM, BAG1, ARMC6, DCBLD2, CALR, NPC2, ARHGAP12, AP2S1, FARSA, TMED1, ATP13A2, COX7C,
HNRNPU, ACTN4, RNF220, DCTD, ANAPC1, TMED10, CHMP7, RPS15A, HSPA14, SET, SLIRP, TMEM147, GRN, APEX1, KIF5B, NME4, TXNDC5, SNRPA, TMOD3, ATP6AP1, SEC13, PNPLA6, PLIN3, RPLP0, SF3B2,
ERP29, COMMD3, SERPINB6, RPS27L, TNIP1, CLIP4, RPL12, RPS8, SAC3D1, NDUFB11, ARF1, IER2, HNRNPDL, ARID4B, HNRNPF, NME1, MTA1, ATP1B3, RPL39, RNF126, HNRNPAB, RPP38, GTF3A, AHSA1, STARD3,
S100A4, TMED2, STOML2, CERS2, CNN2, GLB1, PHF11, TFG, RNPS1, DUS1L, ENO1, TECR, PDSS1, CD164, EPRS1, DDX5, RPL27A, RPS10, MCRS1, WDR83OS, GABARAP, SCD, BATF, GAMT, COL17A1,
BSG, PSMA6, CAPN7, CDK2AP2, ATP5MC3, NEDD8, RPS26, OAZ1, GTF2A2, HSPA8, COPB1, INPP4B, IRAK1, GRHPR, ANPEP, CTDNEP1, LSM4, TEX10, NHP2, MRPL24, PGM1, EIF4B
